Set: Sonic Hedgehog Cyclopamine Jar GSE130367 1
Species: Mus musculus
Database: Enrichr library RNAseq Automatic GEO Signatures Mouse
Study: GSE130367
Set type: genes differentially expressed between conditions of a GEO RNA-seq study

Up-regulated or higher (250):
1110004F10Rik, 2010001K21Rik, Abitram, AC154679.1, Adam9, Adgrl2, Anapc4, Ankrd10, Ankrd49, Ap3m1-ps, Apaf1, Arglu1, Arhgap11a, Armc8, Atg12, Atp13a3, B4galt4, Bloc1s2, Brcc3, Btaf1, Ccdc14, Ccdc90b, Cd63-ps, Cdc37l1, Cdc7,
Cep192, Cep57, Chd9, Chmp2b, Clasp2, Cntnap2, Crebrf, Cry1, Ctcfl, Cul5, Dcaf6, Dcun1d4, Ddx46, Ddx5, Dennd4c, Dipk1a, Dock7, Ect2, Eef1e1, Efcab7, Eif3s6-ps4, Emsy, Eps15, Eri1, Fam13b,
Fam76b, Fam91a1, Fbxw7, Fcho2, Fndc3a, Fpgt, Frs2, Fzd3, Ggh, Gja1, Gk5, Gm10074, Gm11821, Gm12966, Gm13498, Gm13535, Gm13719, Gm13880, Gm14277, Gm14567, Gm15773, Gm17377, Gm17655, Gm18012, Gm18423,
Gm18829, Gm2862, Gm28911, Gm42464, Gm42933, Gm43038, Gm44054, Gm4859, Gm4887, Gm5309, Gm5511, Gm5611, Gm5841, Gm6510, Gm6863, Gm7019, Gm7334, Gm7369, Gm7424, Gm7493, Gm7988, Gm9392, Gpalpp1, Gtf2h2, Gtf3c3,
Gulp1, Gxylt1, Hat1, Hdac2, Hmgn3, Hspd1-ps3, Htatsf1, Htr1d, Htr2c, Ibtk, Igip, Inip, Kif23, Klhl23, Kras, Krit1, Lifr, Lmbrd2, Lpin1, Lratd2, Lrif1, Lztfl1, Magohb, Map3k2, Map4k5,
Mbd4, Mbip, Mbnl1, Mcfd2, Mcm8, Mettl5, Mier1, Mier3, Mios, Mme, Mmut, Mospd2, Mrtfb, Msh2, Mtm1, Myt1l, Naa16, Nab1, Naca, Nae1, Ndc80, Ndufb6, Nek1, Nfe2l3, Nfyb,
Noc3l, Nxt2, Orc2, Pan3, Pcmtd1, Pds5b, Pex13, Pgm1, Phldb2, Pi4k2b, Plcb1, Pls1, Pls3, Polr1f, Pot1a, Ppia, Ppil4, Ppp1r21, Ppp4r2, Ppp6r3, Pum3, Rab11fip2, Radx, Ranbp6, Rap2c,
Rasa2, Rcn2, Rhot1, Rnaseh2b, Rnf146, Rnf19a, Rnpc3, Rorb, Rpf1, Rpgr, Rpl7-ps8, Rps27l, Rxylt1, Sbf2, Scp2-ps2, Septin11, Sgms1, Slc26a3, Slc38a2, Slc38a9, Slc7a11, Smarcad1, Smc2, Smc5, Smchd1,
Snx7, Spcs2, Srsf11, Srsf3, Sun1, Tax1bp1, Tc2n, Thnsl1, Tmem168, Tmem243, Tmem33, Tmod3, Tmpo, Tmtc3, Tmx3, Tor1aip1, Tram1, Trappc8, Tril, Trmt13, Trmt6, Trp53inp1, Ttc14, U2surp, Ube2v2,
Ubl3, Ublcp1, Ubr2, Ufm1, Utp20, Vps4b, Vps50, Vrk1, Wdhd1, Yeats4, Ythdc2, Zbtb35, Zdhhc6, Zfp148, Zfp160, Zfp2, Zfp217, Zfp367, Zfp655, Zfp770, Zfp90, Zgrf1, Zmynd11, Zrsr2, Zzz3

Down-regulated or lower (250):
Hdac1, Nmrk2, Col1a2, Tshz1, Col2a1, Klhl21, Lpcat1, Gm9372, Dnajb1, Nat8l, Gm6969, Maz, Gnb1l, Foxo6, Timp2, Nova2, Glrx5, Mt2, Ybx1, Srebf1, Rflnb, Ski, Btbd2, Borcs6, Tnfaip1,
Ca12, Col1a1, Zfp787, Sack1f, Rps2, Peg12, Fam221b, Marchf9, Gpc1, GM17349, Dusp5, Crybg2, H1f10, Bcorl1, Grina, Nek6, Orai1, Gm2423, Tmem44, Rtn4rl1, Per1, RP23-120M17.1, Zswim6, Dnm1, Cnn2,
Cebpa, Rps12-ps24, Jdp2, Dgcr6, Zcchc14, Slc1a5, Ap1s1, P4hb, St6galnac6, Foxk1, Gm28344, Igsf8, Gm15335, Tspan15, Igf2, Tmem238, Gm13437, Txndc5, Pfkp, Gm4857, Klf16, Zfp775, Myl9, Fem1al, Gpx1,
Slc2a1, 2810459M11Rik, B4galt2, Rab40c, Fbln2, Rras, Gm12481, Chsy1, Siah2, Ywhaq-ps3, E2f1, Lmf1, Actg-ps1, Ppp1r14b, Zmynd19, Sh3bp1, Lasp1, Syde1, Gm5270, Gm28635, Tada2b, Furin, Ccdc85c, Zfp777, Sh3bp5l,
Gm7367, Plekhm2, Krt19, RP24-502E20.3, Gm15500, B4galt5, Eif4ebp2, Taf4, Fcho1, Map7d2, Id3, Igfbp2, Gm11814, Rpl7-ps9, Cdh3, Bag3, Dusp8, Cd9, Pgp, Efs, Cacna1d, Pgam1-ps2, Ube2d2a, Efna2, Gm7901,
Cuedc2, Myh14, Rab4b, Ccdc85b, CYHR1, Marveld1, Hba-a2, Eng, Plod1, Ephb3, Syngr3, Pcbp1, Med9, Bad, Dcps, Ptms, Sipa1, Abr, Foxc1, G6pdx, Ror2, Smarcd3, Itpka, Hoxb7, Nectin4,
Cyp2s1, Krt15, Bri3, Sox1, Kxd1, Mtss2, Nr2f1, Ttyh3, Mbd2, Gm27023, Ier5, Spp1, Map3k10, Paqr4, Tbx2, Zic2, Gm5269, Ip6k1, 2510039O18Rik, Map2k2, Gm5421, Actb, Fndc10, Rab1b, Sox12,
Gm8318, Samd1, Neurl1a, Gm14150, Gm14562, Ghdc, Acot11, Hoxc13, Maf1, Cmtm4, Tigd5, Snta1, Fgfr3, C2cd4c, Srf, Gm12715, Slc2a3, Maneal, Gm29668, Ccne1, 1110065P20Rik, H2aj, Mcrip2, Map3k3, Tsen34,
Irf2bp2, Fgfrl1, Lmtk3, Adgrb2, Crtap, Hs6st1, Ehd4, Tmed4, Rpl30, Rnf19b, Mmp15, Gdf7, Adap2, Pim3, Fasn, Gprin1, Spns2, Krt17, Gm12728, Loxl2, Pcyt2, Gm12338, Atp6-ps, Hcn2, Dusp7,
Ier5l, Eps8l2, Rnf126, 4933417G07Rik, Gm27018, Epop, Hspa1b, Retreg2, Ttc39a, 5031439G07Rik, Ppfia3, Tcfl5, Slc6a8, Eif1, Cited4, Mt3, Hbb-bt, Mmp9, Gm4217, Hba-a1, Cercam, Gm9755, Rpl10a, Tbc1d10b, Rnf187
